Gene list: Clobetasol propionate_SNU-423
Species: Homo sapiens
Database: Harmonizome dataset Tahoe Therapeutics Tahoe 100M Perturbation Atlas
Description: Clobetasol propionate perturbation in SNU-423 cell line (Tahoe Therapeutics)
Set type: drug perturbation
Association: gene-drug perturbation associations by differential expression of gene following drug perturbation
Measurement: gene expression by RNA-seq

Increased expression (100):
- FN1 (fibronectin 1)
- AKAP12 (A-kinase anchoring protein 12)
- SOD2 (superoxide dismutase 2)
- FKBP5 (FKBP prolyl isomerase 5)
- FTH1 (ferritin heavy chain 1)
- BICC1 (BicC family RNA binding protein 1)
- ERRFI1 (ERBB receptor feedback inhibitor 1)
- TANC2 (tetratricopeptide repeat, ankyrin repeat and coiled-coil containing 2)
- MT2A (metallothionein 2A)
- MT1X (metallothionein 1X)
- PHLDB2 (pleckstrin homology like domain family B member 2)
- NAMPT (nicotinamide phosphoribosyltransferase)
- GBE1 (1,4-alpha-glucan branching enzyme 1)
- SAA2 (serum amyloid A2)
- LDHA (lactate dehydrogenase A)
- PCBP3 (poly(rC) binding protein 3)
- ABCA1 (ATP binding cassette subfamily A member 1)
- CLMP (CXADR like cell adhesion molecule)
- AHNAK (AHNAK nucleoprotein)
- ATP2B4 (ATPase plasma membrane Ca2+ transporting 4)
- RUNX2 (RUNX family transcription factor 2)
- ZMYND8 (zinc finger MYND-type containing 8)
- ACSL1 (acyl-CoA synthetase long chain family member 1)
- MYH9 (myosin heavy chain 9)
- LOX (lysyl oxidase)
- JAK2 (Janus kinase 2)
- ELL2 (elongation factor for RNA polymerase II 2)
- PALM2AKAP2 (PALM2 and AKAP2 fusion)
- TOP1 (DNA topoisomerase I)
- TFPI (tissue factor pathway inhibitor)
- VCL (vinculin)
- SSBP2 (single stranded DNA binding protein 2)
- IL6ST (interleukin 6 cytokine family signal transducer)
- AGTPBP1 (ATP/GTP binding carboxypeptidase 1)
- HIPK2 (homeodomain interacting protein kinase 2)
- CUL4B (cullin 4B)
- HOMER2 (homer scaffold protein 2)
- LAMB1 (laminin subunit beta 1)
- TBC1D8 (TBC1 domain family member 8)
- HS2ST1 (heparan sulfate 2-O-sulfotransferase 1)
- PLIN2 (perilipin 2)
- ADAMTS9 (ADAM metallopeptidase with thrombospondin type 1 motif 9)
- STOM (stomatin)
- UTRN (utrophin)
- LDLRAD3 (low density lipoprotein receptor class A domain containing 3)
- ABLIM3 (actin binding LIM protein family member 3)
- PAG1 (phosphoprotein membrane anchor with glycosphingolipid microdomains 1)
- SAA2-SAA4 (SAA2-SAA4 readthrough)
- TNS3 (tensin 3)
- SDC4 (syndecan 4)
- JPH2 (junctophilin 2)
- DPYD (dihydropyrimidine dehydrogenase)
- TSC22D3 (TSC22 domain family member 3)
- NNMT (nicotinamide N-methyltransferase)
- SGMS1 (sphingomyelin synthase 1)
- FLNA (filamin A)
- ACSL4 (acyl-CoA synthetase long chain family member 4)
- MT1E (metallothionein 1E)
- ANKS1B (ankyrin repeat and sterile alpha motif domain containing 1B)
- TGFB2 (transforming growth factor beta 2)
- PTPN12 (protein tyrosine phosphatase non-receptor type 12)
- EFNA5 (ephrin A5)
- DNER (delta/notch like EGF repeat containing)
- CCBE1 (collagen and calcium binding EGF domains 1)
- SDK1 (sidekick cell adhesion molecule 1)
- BCL2L1 (BCL2 like 1)
- ESYT2 (extended synaptotagmin 2)
- DLC1 (DLC1 Rho GTPase activating protein)
- ARID5B (AT-rich interaction domain 5B)
- LPP (LIM domain containing preferred translocation partner in lipoma)
- MBNL1 (muscleblind like splicing regulator 1)
- ZBTB16 (zinc finger and BTB domain containing 16)
- ELOVL5 (ELOVL fatty acid elongase 5)
- MSN (moesin)
- HELZ (helicase with zinc finger)
- MYO1B (myosin IB)
- HEG1 (heart development protein with EGF like domains 1)
- MED13L (mediator complex subunit 13L)
- B4GALT1 (beta-1,4-galactosyltransferase 1)
- DGKH (diacylglycerol kinase eta)
- ANKRD28 (ankyrin repeat domain 28)
- ANGPTL4 (angiopoietin like 4)
- BCL6 (BCL6 transcription repressor)
- ZNF608 (zinc finger protein 608)
- BCLAF1 (BCL2 associated transcription factor 1)
- CITED2 (Cbp/p300 interacting transactivator with ED-rich tail 2)
- TMTC1 (transmembrane O-mannosyltransferase targeting cadherins 1)
- FNDC3B (fibronectin type III domain containing 3B)
- CEP250 (centrosomal protein 250)
- PALLD (palladin, cytoskeletal associated protein)
- CD109 (CD109 molecule)
- FGD4 (FYVE, RhoGEF and PH domain containing 4)
- DCBLD1 (discoidin, CUB and LCCL domain containing 1)
- DAB2 (DAB adaptor protein 2)
- FOXO3 (forkhead box O3)
- MYOF (myoferlin)
- CEMIP2 (cell migration inducing hyaluronidase 2)
- NCOA3 (nuclear receptor coactivator 3)
- RCL1 (RNA terminal phosphate cyclase like 1)
- IL1R1 (interleukin 1 receptor type 1)

Decreased expression (100):
VIM, GAPDH, HLA-B, IER3, CD44, TPT1, MARCKS, FTL, NDRG1, DCBLD2, FRMD4A, PTMA, IFIT3, TRIO, RPS6, RPS24, HSP90B1, B2M, GRIN2A, RPS12, RPLP2, NAP1L1, EXT1, IQCJ-SCHIP1, RPS8,
RPL36A, BTG1, RPLP1, RPS3, CADM1, PDE10A, RPL37A, ENO1, RPL7A, SPARC, IFI16, SQSTM1, HDAC9, RPL35A, HLA-E, GNAS, RPL23, RPL31, HLA-A, RPS23, SYNJ2, RPS19, COL1A1, RPS13, EIF1,
PARP14, DLG1, STAT1, RPL19, RACK1, KCNMA1, IFI6, UGCG, CDH13, PABPC1, SMAD3, EGR1, RPS27A, RPL36, RPS4X, SP100, SFTPA2, EIF2AK2, RPS25, RPL37, MAGI2, IFITM3, ITGA2, IL1RAPL1, HSPA5,
LOXL2, LOC112694756, RPL38, RPL5, CTSD, RPL9, FRMD5, RPL32, RPL28, TMSB4X, NAV2, RPL11, TGFBI, ITGA3, IFIH1, RPL34, CDCP1, RPL12, WSB1, RPS21, ATXN1, CXCL8, AFF3, STC1, RIGI
